Screen: Cell-essential genes in JIMT-1
Species: Homo sapiens
Database: BioGRID ORCS
Description: Genes with a Scaled Bayesian Factor (BF) greater than 0 were identified as fitness genes (hits) for this cell line in this CRISPR screen. The modified BAGEL analysis computed gene-level BFs by the sgRNAs by averaging them instead of summing them. A 5% FDR threshold was used.
Cells: JIMT-1 (Mammary Gland Tumor Cell Line)
Setup: Timecourse, 14 Days
Phenotype: cell proliferation
Library: Human CRISPR Library v.1.1 (CRISPRn, knockout, Cas9)
Format: Pool, negative selection
Genes scored: 17995
Analysis: BAGEL
Hit criterion: Score.1 (Bayes Factor) > 0.0
Study: Behan FM (2019), PMID 30971826

Hits (1194):
XAB2, WEE1, UBL5, UBA52, TOP2A, TICRR, THOC2, SPC25, SPC24, SNRPG, SNRPF, SNRPE, SNRPD3, SNRPA1, PRELID3B, SF3B5, SF3B3, SF3B6, SARS1, RRM1, RPS4X, RPS28, RPS23, RPS19, RPS18,
RPS15A, RPS15, RPL5, RPL37A, RPL34, RPL32, RPL31, RPL3, RPL27A, RPL21, RPL18A, RPL17, RPL15, RPL13, RPL11, RPA1, RGPD6, RAN, RAD17, PUF60, PSMA3, PSMA2, PRPF38A, POLR2G, POLR2F,
POLR2C, POLR2B, POLR2A, PLK1, PHF5A, PCNA, NSF, SNU13, NAA38, LSM2, LRR1, KIF18A, KIF11, HMGCS1, H2BC9, H2BC7, HAUS1, EIF4A3, EIF1AX, EFTUD2, DTL, DHX8, CRNKL1, CKAP5, CHMP2A,
CDK1, CDC7, CDC27, BCL2L2-PABPN1, ATP6V0D1, SMU1, VPS25, VPS4A, RBMX, HAUS6, AURKB, RPA3, CDC45, ANAPC10, RTF2, ECD, PRPF19, NARS1, FAU, CDT1, PRPF8, MAD2L1, ATP6V0C, RPS20, PSMC2,
NSA2, RPS12, SNW1, NRDE2, COPB2, CDC23, CDC6, COPB1, VCP, ACTR2, AQR, MFAP1, COPS2, PSMB4, HSPA9, RPS8, MED11, POLR1F, PRELID1, ORC6, EIF1, RPS11, GINS1, PPIL2, PHB2,
H2BC15, RPS21, PSMC1, SRSF7, MED28, POLD1, TUBB, LSM3, DONSON, SRSF3, ERH, CHEK1, KIF23, PSMA6, EIF3B, COPS6, RPL12, SNRNP27, ABCE1, SRSF2, IK, RPLP1, WDR33, HINFP, CCT3,
CDC16, STX18, TRAPPC8, RPS29, RHEB, DYNC1I2, NAA50, RPS7, RANGAP1, ESPL1, SPDL1, PHB1, SF3B4, CCNK, RPL36, EIF3A, RPL7, COPS8, SUPV3L1, PGD, RPL26, PKMYT1, DARS1, TRAPPC3, ANAPC1,
MCM7, NUP93, IGBP1, MED6, RPS3, DHDDS, DDX3X, LCE1E, NPIPA5, HMGCR, SF3A3, RRN3, H3C13, ELL, CENPW, BIRC5, ISY1-RAB43, ARCN1, PRPF40A, EIF3F, INTS6, ACOX1, YRDC, MAT2A, LSM7,
PNPT1, KCMF1, UBR4, RPSA, PPWD1, UBE2I, RBX1, SBDS, SLU7, PRC1, CCDC152, RSL24D1, ZBTB35, NUP98, PSMB1, PRPF31, LSM5, CIAO3, RAC1, RPL23, HAUS4, CLP1, RPL10A, UBTF, PRKRA,
PSMB3, ISY1, RACGAP1, SRSF1, PSMA7, POLR3B, NEDD1, PPP1R15B, SF3B2, FAM86B1, DYNLRB1, COPS5, H2AC14, POLR2K, DNM2, DHX15, DBF4, CTDP1, PABPN1, PSMD12, ZCCHC9, COG3, CAPZB, PSMA5, ALYREF,
LSM4, NIP7, PSMC4, PLRG1, MYC, TUBGCP4, DENR, ZNHIT2, MTBP, ISCU, BCAS2, EIF2S3, SEC61A1, POLA2, USP39, EIF2B5, USPL1, EAPP, TBC1D3F, EEF2, CARS1, SF1, NPAT, MEPCE, RBM25,
PSMC6, HAUS5, MED4, SENP6, ARIH1, CPSF2, CENPK, TUBGCP3, CHMP6, POLR2E, ATP6V1A, ELOC, SLC7A6OS, CPSF3, EIF3CL, ATP6V1B2, SYF2, CENPM, SUPT16H, SRP54, ZMAT2, UBE2C, DDB1, PSMB2, TUBA1B,
SNRPB2, PPIL4, PRIM1, TONSL, NCBP1, EIF2B4, WDHD1, PSMD6, AKIRIN2, HAUS7, NOP58, SMC4, RPLP0, NUS1, BCL2L1, GTF2B, CNOT3, HNRNPK, VPS28, TXNL4A, PCBP1, INTS11, RPL30, IER3IP1, RPL8,
ANKLE2, RPL6, GTPBP4, NSL1, HNRNPL, SS18L2, PSMC3, CSE1L, PHAX, PMF1, VPS53, TOPBP1, PRPF4, EIF2B3, MED14, MED30, RBM22, POLR2I, COPA, ICE1, TUT1, RPS9, POLR2D, KPNB1, CDC73,
TSG101, WDR43, RRM2, NUTF2, SNAP23, SDE2, UBE2D3, POLR3A, PSMB7, INTS9, HEATR1, GYPE, ERVW-1, PSMD2, MMS22L, IARS1, TFIP11, ELOB, RPL7A, PSMD14, BUD31, RNF4, CCT7, PTPN23, RPS6,
GAK, NUDT21, COPE, RBM39, GINS2, RPL4, NUF2, KNL1, WBP11, RPL23A, ANAPC4, YARS1, RPS5, HSPE1, COPZ1, TRAPPC11, BUD23, CCT8, POLR2L, NUP133, SF3A2, PMPCB, INTS7, CDC20, UBAP1,
RPAIN, RAD21, KAT8, ORC1, FBXO5, CLTC, RPL22, RPL18, NUP160, H2BC4, SFPQ, ATP6V1H, MCM2, HAUS3, YKT6, EIF3I, NKAP, EIF2B2, PRPF3, YJU2, KANSL2, SNRNP200, TUBG1, NFYC, CDC40,
BRF1, CENPN, DYNC1H1, NAPA, CLSPN, BUB3, ZNF830, PAFAH1B1, PNN, BRIX1, SKP1, HNRNPC, PSMA1, PSMD7, EPRS1, GBF1, ATP6V1G1, RPL27, RABGGTB, RAD1, EIF5B, SEM1, PWP2, RPS16, PPP1R2,
UBB, RBMXL1, FIP1L1, CDC5L, XRCC6, SF3A1, RPS13, CTR9, SEC61G, RUVBL2, CHERP, IPO13, AHCTF1, USP8, RIOK2, BUB1B, PSMD1, IMP3, CDK11A, SSU72, TUBA1C, TRMT112, POLR2H, SON, H2AC15,
RPS27A, POLE, ZNF407, NDC80, INCENP, CCDC51, MARS1, MED31, POLR1B, NAPG, TRAPPC2, FAM32A, MIS12, RPL14, PDPK1, RBM17, BCLAF1, TUBGCP6, RBBP6, TUBGCP5, TNPO3, RRS1, EIF5, ANAPC2, QARS1,
PDCD7, PPIAL4G, DNAJC17, SEC13, H2BC3, RPL7L1, CCT6A, SEH1L, RHOQ, MCMDC2, WDR70, SKA1, ATR, UPF1, EIF4G2, SAP30BP, DDX56, CCT2, KRTAP9-4, DDX47, CTPS1, SKA3, LARS1, MAD2L2, PMF1-BGLAP,
RPL36A, DUT, PRAMEF5, PLGLB2, RHOA, PSMC5, BRF2, RPS25, CCT5, DNAJA1, SNRNP70, H2BC11, SNRPB, H2AC16, MED22, TUBGCP2, PSMD11, RPL19, EIF3G, MTOR, NRBP1, CDK9, RPLP2, POM121C, SCFD1,
TRIM37, XPO1, GPS1, COXFA4, EEF1A1, SRRT, ANAPC5, TIPIN, GRPEL1, DHFR, ESS2, KRTAP4-11, HAUS8, SACM1L, AMY1B, COPS4, NUP155, POLE2, CDC26, ALG11, NUP205, SGO1, ACVR2A, DEXI, DDA1,
LCE2A, TTC27, NUP85, CDCA5, LTO1, ACTR10, HEATR3, MCM3AP, DDX24, POMP, CWC22, INTS2, PCF11, CHAF1A, USP10, RPS2, RPS24, DDX18, STARD7, HGS, NRF1, PTTG1, RPF2, KRR1, MICOS10,
U2SURP, DHX38, CDC123, RBM14, RPA2, PPP1R12A, SRP19, TARS1, OGT, U2AF1, RPL13A, MCM10, HSPA8, TRAPPC5, RBBP5, CENPE, EIF2S2, SNRPD2, TRIM49D1, PSMA4, UTP15, PPP4C, PSMD13, WDR1, EIF3D,
PSMB5, FBL, PRAMEF6, ETF1, SDAD1, ATP6V1E1, YTHDC1, H2BC13, ADH5, SRRM1, CHRFAM7A, RACK1, NFKBIE, MCRS1, HCFC1, GNL3, PRPF38B, GPX4, EXOSC9, NEDD8, CENPC, RNF113A, LIN7C, PRPF18, SLC9B1,
KIN, ATP5F1A, SLC25A38, TMED10, WDR3, CENPT, NUP58, ACTB, YIPF5, H2AC17, MPHOSPH10, KANSL1, CACTIN, MRPS21, POLR3F, TIMELESS, H3C14, NIFK, SPATA4, SNRNP25, PSMD3, PPP1R14B, VARS1, MT1E, WDR75,
GNL2, POLR1C, EXOSC3, SRSF11, EIF3C, PLA2G10, ERVV-1, MED20, SPRTN, ARF4, PRPF6, RPS14, DDX10, DHX37, NOP14, POTEG, TIMM44, MASTL, PKN2, TAF10, PPP1CB, GARS1, PRMT5, CDCA8, DDX54,
POLR3E, GOLGA8R, U2AF2, RNPC3, DUXA, PIK3CA, KRTAP5-10, ABCB7, VDAC1, SCG5, TPT1, INTS4, NDUFB3, CPSF6, SLC35A3, SMC6, LCE2C, KANSL3, WARS1, PGAM4, FCGR1BP, ATP1A1, METTL15, SUPT6H, AFG3L2,
RPL38, SKA2, MED21, SMC5, TLK2, ZNG1A, EFL1, RPL35, VPS52, ARGLU1, AURKA, HAUS2, UTP20, LGALS9, KDM2A, IPO7, PRP4K, CRKL, GSPT1, NCBP2, BIRC6, SART3, GJD3, PPP1R10, KRTAP5-6,
KARS1, RAMAC, ADAR, MDN1, CCNE1, BCAP29, YY1, MZT1, TBL3, DMAP1, TCERG1, HSD17B4, GOT2, SAP18, TMEM183A, NUP214, SUPT5H, NMD3, NDE1, COX7B, ALDOA, DDX20, PPP1R7, CHAF1B, KRTAP5-11,
NUP54, GOSR2, OPA1, ANAPC11, CSNK1A1, IGLON5, NOP56, RUVBL1, CAND1, XRN2, TRAPPC1, ABCD1, ATP6AP2, THAP5, LGALS9C, PPAN, SMG1, CYP2C18, H2BC5, GTF2F2, MAK16, GON4L, RPL35A, MRPL34, WDR5,
DDX39B, DHX16, PARP14, EIF4E, OTOP1, PMPCA, TIMM13, TPX2, RNPS1, EIF5AL1, SMARCB1, TCEAL7, ZNG1C, ATP2A2, LCE1F, RPAP1, UBE2S, DDX41, PCBP2, TBCA, COG8, BORA, NUP88, CERT1, GTF2E2,
THOC3, CHMP3, YWHAE, RBM8A, PRB1, GGTLC2, PSMD8, MCM5, BYSL, ZBTB17, SOCS5, ZC3H13, DHFR2, H2BC6, RFC5, TMEM167A, ACIN1, FCF1, PTBP1, MED17, BACC1, NAA15, UPF2, CMC1, ATP6V1F,
LLPH, ZFX, DCTN4, SNRNP35, ARHGAP11A, GMNN, ZBTB12, HEXIM1, KRTAP9-2, UFD1, RPTOR, PIGH, LCE2D, TACC3, FAR2, ZNF429, SMC2, PPP2R1A, TOMM40, NUDCD1, HMGA1, RANBP2, RILP, TOP3A, MED27,
NDUFB9, ZNF148, ZNF85, H2BC8, DTYMK, WDR77, MGAT4A, ZNF486, YBX1, RFC1, TOP1, LDHA, RBM48, DCTN3, HSPA5, VCY, GPN1, TSR2, NOP16, COG4, ARL15, PYURF, TPR, COP1, CKS2,
DSG2, KIF20A, DPH3, CNOT7, ZNF98, WDR25, NME2, SPDYE1, FAM25A, LSM6, DIMT1, NSUN7, CHMP7, ELP3, GPN3, ZNF335, CYP4Z1, FAAP24, UMPS, WDR46, HSP90AB1, H2AC12, PSMD4, LCE5A, CUL3,
BRD7, SUZ12, ARPC3, USP37, RPS10, GSTA5, ANLN, UQCRH, SLBP, THOC5, MCM3, JMJD6, CIRSR, AKR1B15, POLD3, PES1, ILK, FARSB, HMGN5, EIF3E, VPS37A, INTS8, PPP2R2A, CRCT1, CCNB1,
KIAA1143, SLC4A7, EPOP, CD2AP, MCM4, FAIM, ZNF93, MAX, UBA1, POTEI, INTS1, ARL2, DCTN5, SYMPK, PGGT1B, ZNF207, ARID4B, AGR3, MCM6, MCTP1, HGF, ATRIP, ARID2, SEC24B, EIF2S1,
MRGPRX3, LONP1, RINT1, RRP15, PIGY, TEKT4, BDP1, TARDBP, RAD9A, POLR1A, FNBP4, UGT1A9, LUC7L3, FKBP1A, LAMTOR3, FSAF1, 729574, POFUT4, SRBD1, TFRC, NOL7, EIF3J, ABCA9, MRPL43, GEMIN7,
PISD, RNF20, YAE1, TMTC3, DDX21, LIAS, DNAJC8, ENY2, FCGR1A, SRP9, METTL16, RAE1, RCL1, DDX23, MRGPRX1, CCDC90B, ITPA, RNGTT, RIOK3, PNISR, INTS12, SLC25A26, CIAO2A, PPRC1, NUCLEOLIN,
RAP1A, RPL28, CSTF3, TRMT11, MED7, DNAJB4, USP17L5, ARPP19, FTSJ3, CHMP5, NLE1, ATP6V0D2, CENATAC, BMS1, ABT1, TRPM7, CLTRN, APIP, TTC19, CAD, KCTD9, DBR1, DSCR4, CXCL11, EXOSC2,
POTEJ, NUDT4, MRPL41, PEX6, CINP, NUP153, RPGRIP1L, IPO11, EIF4A1, SSX2, ATP5MG, INTS5, RSL1D1, ACSL4, RFC4, MRPS25, GINS4, ATP5PB, BPNT2, ZNF729, AAMP, HYDIN, CIAO2B, BUB1, EWSR1,
BANP, LIN28B, BRI3, PNO1, RAB6A, LTV1, STAM, ZNF441, H3-3B, CCT4, HNRNPA2B1, TBCC, CLGN, MED10, TRIM49, CIMAP3, GNL3L, C6orf62, SLF1, ACTG1, SFSWAP, SSX4, GTF2A2, ZNF706, FARSA,
ZZZ3, TSLIG2, HSBP1, COX6A1, FAS, SMC1A, FGFR2, CLK1, WWTR1, KIFC1, PDCD11, MLST8, MFN2, PPIA, TYW5, QRSL1, DRD5, TVP23B, ANXA13, CDC37, PAM16, AK2, AGL, OSBP, ZNF681,
NUP50, BMF, POLR3K, IFITM3, STAT1, GLE1, DMRTC1, DAP3, ELP2, EAF1, PAPOLA, CDK12, THAP1, METTL4, SUGP1, NUFIP1, THOC7, SRCAP, PPP1R11, ATP6V0B, GGTLC1, UQCRFS1, PSMB6, NUDC, FOXP2,
RPRD1B, C5orf15, GOLT1B, TDO2, EXOSC4, KRTAP21-1, DPPA3, PRDX3, FAM91A1, COX17, PEX11B, SPCS3, KXD1, PPP2R5E, SAMM50, RBBP4, COPG1, BDNF, ADSS2, DNAJC9, SPAG5, ALG1L1P, MRPL47, PPP2R3C, PDAP1,
CHMP4B, CRISP2, HDAC3, SFTA2, SDHC, SLF2, PA2G4, VN1R1, SPOPL, CWF19L2, ANP32B, MRPS18A, AMD1, PAGE5, SRPRA, TCP1, JUN, RPAP2, TXN
